Set: CSNK1A1.CSNK1D CPC003 HCC515 24H:BRD-K09132007-001-01-8:10
Species: Homo sapiens
Database: KEA3, L1000FWD kinase drug targets library
Content: genes that change under drugs that target the kinase (L1000)

Genes (426):
TARBP1, SLC5A3, ISLR, GLRX, PTGS2, COL18A1, MMP12, ESR1, MXI1, TNFRSF11B, SEPHS1, PXDN, AKR1C3, PRODH, WTAP, CD9, UCP2, SRSF1, AZGP1, IFI16, CXCL14, INSIG1, P4HA1, ADCY7, CALR,
NARF, FUS, MMD, ACKR3, DKK1, SERPINB3, TPI1, SOX11, ARPP19, PAMR1, DST, TUSC3, CAMK2N1, BEX1, ABCA1, HIP1R, CA2, TMEM158, PRKCI, PPP2R3C, NUSAP1, RAPGEF5, VAV3, ADM, CASP8,
PGK1, STC2, ID1, IGFBP5, SPON1, BASP1, ST6GALNAC2, TPBG, IGFBP3, CALCA, AGR2, TRAPPC3, GNG11, RRAGD, IGFBP2, KDM3A, SYNGR3, SRPRA, HSD17B6, HMMR, MKI67, NFKBIE, FARP1, WSB1, KHDC4,
C1QBP, SORD, GPNMB, H1-2, CITED2, RAB21, REV3L, ADI1, HS2ST1, REXO2, EGLN1, PAM, SELL, GPI, CA1, TMEM47, BTG3, ID3, GIMAP4, PRMT1, PACSIN3, BNIP3L, TF, SLC6A8, COL6A2,
MYB, AHNAK2, NEFH, ABCF1, SLC26A2, TM9SF3, P4HA2, HK2, TPD52L1, FADS1, AGRN, UPP1, NCF2, PLA2G2A, ME2, DICER1, PPARD, PDXK, ATP2A3, FOSB, FOLR1, CRISPLD2, CA9, GLUL, SCD,
CHAC1, KRT19, VWF, MAPK6, CELF2, ME1, TFRC, CDKN2A, CEBPD, CDKN1B, NAAA, CRIM1, PCK1, PDZK1IP1, MGLL, ST3GAL5, GANAB, IGHM, KCNJ2, IER5, NID2, PGAM1, OXTR, ZNF165, SLCO4A1,
ZBTB20, PTN, MYO5C, FBN2, OSR2, BCKDK, LTB, NDRG1, S100A12, SLC2A3, PPP1R3C, NETO2, MMP9, ZDHHC6, HAT1, ISYNA1, PFDN2, BEX4, SERPINE2, ADAM19, POU2AF1, CRABP2, PTPRN2, AIM2, GJA1,
CLEC2B, LSS, OTULINL, EPHB2, ATXN1, MAP7, GUCY1B1, KIF5B, VLDLR, TNIP1, SPRY2, VEGFA, IGFBP7, CYP2E1, HSD17B2, ADCY1, EPB41L4B, DUSP6, TMT1A, RAB38, CNTNAP2, TYMS, TGFA, BRD3OS, IRF8,
GCNT3, ITGB1, FDXR, ABCA8, NPEPPS, KRT7, CYP24A1, MGP, RIOK3, NDFIP1, HLA-E, BNIP3, HES1, RORA, CAPN2, NPTX2, PTPRC, FXYD2, TM4SF1, STC1, DARS1, NMT2, CCL20, PFKL, CCND2,
GLIPR1, FGG, MSRB2, CYP1A1, GBE1, TXNIP, ALDOA, ERO1A, HEPH, ASS1, TNFRSF12A, FGB, DDX10, BZW2, EIF5A, CXCL3, IL1B, SLC27A2, EPHA3, CCNG2, AK4, HLA-C, ZFC3H1, GORASP2, TRIM36,
TLCD3A, KCTD12, TMEM45A, EBP, ALDH1A2, PEA15, SOD2, INSR, SQLE, FST, LOX, DDIT4, KCNN4, TSPAN8, MN1, IKZF1, DPYSL4, PLAU, COL5A1, BHLHE41, PDGFA, ERBB4, CELSR2, FGFR4, COCH,
TMEM135, COXFA4L2, ASPH, PLIN2, GALNT7, CP, CRIP1, PPP1R16B, SFRP4, MFAP5, NTS, COL14A1, FAM3C, PFKFB3, ECT2, RAD51AP1, SLAMF7, DUSP5, RARRES1, LEF1, SDHC, ITGB4, PKM, GNAS, ACACB,
GSTM3, PLCB1, INSIG2, IGFBP1, PRSS2, TBC1D4, ATP1A1, ANGPT2, UGCG, ZNF395, TFF1, CCNB1IP1, ATP1A2, CHMP6, RGS5, DDX41, MAFF, FN1, IL32, CHST2, PLPPR4, SERPINF1, PSD3, GPD1L, EVA1B,
TNPO1, LAPTM4A, FCER1A, CLASRP, ANGPTL4, ENO2, SERPINA5, ETV5, GFPT2, DNAJC7, SYNJ2, MUC1, MS4A6A, JARID2, E2F2, BUB3, TNS3, PRR7, RRM2, DNMT3A, CD44, DHCR24, FGFBP1, PRPS1, IL11RA,
CXCL5, EGLN3, HLA-B, TBC1D9B, RAD23B, FA2H, SERPINA1, HTATIP2, PRKCB, STX1A, CSGALNACT1, IL1R2, GPATCH8, NUCKS1, HPGD, NAA15, NPR3, TCTA, NRN1, PDE2A, LPAR1, CA12, CDKN2C, RTN1, GALNT3,
BAG6, GOLGA8A, FLRT2, GAL, SLC16A3, FAM162A, HIPK2, ITGBL1, IDH2, MCL1, CNOT4, SRC, TRIM68, MAN1A1, ZMIZ1, ABHD4, STAM, SLC2A1, PTX3, BANK1, SCYL3, SLC7A6, TNFSF10, CXCL8, PHLDA1,
ANXA1, NDC80, LPCAT1, MPHOSPH8, FDFT1, DNAJA3, TACSTD2, IGF1, FAM13A, H2AZ2, CLIC5, EZR, SNN, KIF2C, LPAR6, SPAG4, CSRP1, MSMB, ASPN, PDK1, PPFIA4, CXCL1, ALDOC, CYP1B1, SRGN,
GREM1
